Gene set: acetazolamide-1850
Species: Homo sapiens
Database: Harmonizome dataset CMAP Signatures of Differentially Expressed Genes for Small Molecules
Set type: small molecule perturbation
Association: gene-small molecule associations by differential expression of gene following small molecule perturbation
Measurement: gene expression by microarray

Increased expression (99):
TBC1D2, ACTN2, CACTIN, PML, SGSM3, MYO1C, MIIP, BABAM2, ST20, SLC3A1, AXIN1, COX6A2, KLF3, POM121, DOK1, SPON1, MRPS12, PLSCR3, ATP9B, NOL3, PENK, LSS, ELOVL5, PAOX, KLF13,
METTL5, DRD2, FKBP5, FRS3, XRCC6, GPX3, RNF122, ACKR5, TNFAIP2, TMCC1, MAPKBP1, RIPOR1, BRD4, BTG2, NPDC1, ZFYVE16, EPHB6, PAPPA2, IL22, MTRF1L, ARG2, KRIT1, DGAT1, NFIC, SYNE1,
BAK1, PRKCI, SCCPDH, RGS1, PRR5, AMFR, MMP14, ERN2, ANO10, DIO2, PRDX2, FGL1, ZNF276, BTN2A1, GRIP2, ICAM2, NECTIN2, SLC35A2, ZNF500, DGCR8, ASPN, MLLT10, IDH3G, HIPK2, CAMKMT,
SLC35D2, B4GALT7, FOSL2, CXCR3, RHOD, ARG1, ATP6V0A1, ARID4B, PRRC2B, SRPRA, RET, DHRS11, MVD, CDK3, BLTP2, PIDD1, CA1, CD59, ANK3, KLHL28, NFRKB, CAV2, RUNX1, FN1

Decreased expression (99):
CENPT, DNAJC17, QPCT, STEEP1, TPRA1, PPIP5K1, MAPK3, IFI44L, DNMT3B, PLS1, CBY1, TRIM9, MED9, NIPSNAP3B, DNAJC1, MTHFS, ASPSCR1, SFT2D2, SLPI, PAQR4, SLC2A6, POLR1HASP, ZNF468, TM7SF2, ZBTB6,
CLEC16A, TMEM254, AIM2, PRR7, IL4R, BPNT2, MTERF4, DOCK4, RBM42, TMBIM1, ATG9A, EDC3, DHX57, ZDHHC11, WWC2, AZI2, FANCE, NPM3, PGPEP1, SMA4, ITGA2, C3, THAP1, MINDY1, RNF167,
ZFTA, LAIR2, XRCC3, S1PR4, TRAPPC14, MAP3K2, DCLRE1B, CWF19L1, C1GALT1, LIMD2, PIR, SERPINE2, SMG1, TESK1, RAB33B, PIP5K1C, RNPEPL1, LY6E, CTSD, CWC25, SLC25A22, ABHD17B, ENTPD6, HPSE, SLC27A5,
H2BC10, ATG2A, CIC, IFNAR1, TMA16, ZBED8, PPP3R1, OTUD3, SLC25A20, SNHG20, ZNF574, SLC39A7, LDAF1, KIAA0319L, ODF2, ZNF197, CLASP1, PLAG1, KCNK5, SLC37A4, GPR63, ASB8, XPNPEP3, UEVLD
